Organism: Homo sapiens
Source: Harmonizome dataset DeepCoverMOA Drug Mechanisms of Action
Set type: drug perturbation
Association: gene-small molecule associations by differential expression of gene following small molecule perturbation
Measurement: protein expression by mass spectrometry

High expression (97):
- NRP1 (neuropilin 1)
- NCKAP5L (NCK associated protein 5 like)
- DUSP4 (dual specificity phosphatase 4)
- UPP1 (uridine phosphorylase 1)
- TRIB3 (tribbles pseudokinase 3)
- KLF4 (KLF transcription factor 4)
- IFRD1 (interferon related developmental regulator 1)
- EXD2 (exonuclease 3'-5' domain containing 2)
- TNS4 (tensin 4)
- BCAR3 (BCAR3 adaptor protein, NSP family member)
- FOSL1 (FOS like 1, AP-1 transcription factor subunit)
- NT5E (5'-nucleotidase ecto)
- MRPS18C (mitochondrial ribosomal protein S18C)
- ZFP36L1 (ZFP36 like 1 zinc finger CCCH-type)
- NAV2 (neuron navigator 2)
- CALB2 (calbindin 2)
- PLAUR (plasminogen activator, urokinase receptor)
- CCNYL1 (cyclin Y like 1)
- EGR1 (early growth response 1)
- GAS6 (growth arrest specific 6)
- PLAU (plasminogen activator, urokinase)
- COL5A1 (collagen type V alpha 1 chain)
- SPRY4 (sprouty RTK signaling antagonist 4)
- NIBAN1 (niban apoptosis regulator 1)
- SLC7A11 (solute carrier family 7 member 11)
- POLR1D (RNA polymerase I and III subunit D)
- NAV3 (neuron navigator 3)
- FERMT1 (FERM domain containing kindlin 1)
- AGPAT4 (1-acylglycerol-3-phosphate O-acyltransferase 4)
- ERRFI1 (ERBB receptor feedback inhibitor 1)
- ASB1 (ankyrin repeat and SOCS box containing 1)
- EFNB2 (ephrin B2)
- SERPINE1 (serpin family E member 1)
- GDF15 (growth differentiation factor 15)
- FKBP1A (FKBP prolyl isomerase 1A)
- ITPRIP (inositol 1,4,5-trisphosphate receptor interacting protein)
- DUSP6 (dual specificity phosphatase 6)
- SLC38A1 (solute carrier family 38 member 1)
- PDE2A (phosphodiesterase 2A)
- CORO2B (coronin 2B)
- KCNN4 (potassium calcium-activated channel subfamily N member 4)
- KLK7 (kallikrein related peptidase 7)
- PEX1 (peroxisomal biogenesis factor 1)
- PACC1 (proton activated chloride channel 1)
- KCNK1 (potassium two pore domain channel subfamily K member 1)
- PITPNC1 (phosphatidylinositol transfer protein cytoplasmic 1)
- ITGB4 (integrin subunit beta 4)
- SLC1A4 (solute carrier family 1 member 4)
- SYNE3 (spectrin repeat containing nuclear envelope family member 3)
- PLIN2 (perilipin 2)
- TINAGL1 (tubulointerstitial nephritis antigen like 1)
- EWSR1 (EWS RNA binding protein 1)
- FLYWCH1 (FLYWCH-type zinc finger 1)
- STC2 (stanniocalcin 2)
- SLC3A2 (solute carrier family 3 member 2)
- JUN (Jun proto-oncogene, AP-1 transcription factor subunit)
- SLFN5 (schlafen family member 5)
- TNFRSF6B (TNF receptor superfamily member 6b)
- ULBP1 (UL16 binding protein 1)
- SESN2 (sestrin 2)
- CDCP1 (CUB domain containing protein 1)
- SOX13 (SRY-box transcription factor 13)
- HOXB9 (homeobox B9)
- GPRC5A (G protein-coupled receptor class C group 5 member A)
- PSPH (phosphoserine phosphatase)
- GCAT (glycine C-acetyltransferase)
- PRNP (prion protein (Kanno blood group))
- MICAL2 (microtubule associated monooxygenase, calponin and LIM domain containing 2)
- SMURF2 (SMAD specific E3 ubiquitin protein ligase 2)
- RPL30 (ribosomal protein L30)
- TUT1 (terminal uridylyl transferase 1, U6 snRNA-specific)
- DUSP5 (dual specificity phosphatase 5)
- ARHGEF2 (Rho/Rac guanine nucleotide exchange factor 2)
- SH3KBP1 (SH3 domain containing kinase binding protein 1)
- PXN (paxillin)
- SYNJ2 (synaptojanin 2)
- SLC20A1 (solute carrier family 20 member 1)
- EGFR (epidermal growth factor receptor)
- JARID2 (jumonji and AT-rich interaction domain containing 2)
- SPHK2 (sphingosine kinase 2)
- ANTXR2 (ANTXR cell adhesion molecule 2)
- ZNF12 (zinc finger protein 12)
- ARRDC1 (arrestin domain containing 1)
- F3 (coagulation factor III, tissue factor)
- ANO1 (anoctamin 1)
- KCTD15 (potassium channel tetramerization domain containing 15)
- MRPL4 (mitochondrial ribosomal protein L4)
- FDXACB1 (ferredoxin-fold anticodon binding domain containing 1)
- TMEM200A (transmembrane protein 200A)
- MORC4 (MORC family CW-type zinc finger 4)
- KLF13 (KLF transcription factor 13)
- FKBP4 (FKBP prolyl isomerase 4)
- KIF18B (kinesin family member 18B)
- PIP (prolactin induced protein)
- TIAM1 (TIAM Rac1 associated GEF 1)
- APEX2 (apurinic/apyrimidinic endodeoxyribonuclease 2)
- FUT8 (fucosyltransferase 8)

Low expression (100):
TTLL4 PLEKHG1 KMT2B BCL9 TRIM29 TOB1 TMCO6 HMGCR FYRD1 PLEKHH2 NDRG2 SEMA6B GNAZ CKS2 HLA-F DGKE NMU MRFAP1 RNF8 IDI1 CLU TSPAN3 ARG2 DENND4A FTL
SLC49A4 AXIN2 MARCHF7 SNED1 TMEM59 CASTOR2 SCD CD63 FBXL15 VTA1 TANK FEN1 TGFBR3 CACHD1 SYNGAP1 CDKN1A KIF1B TMEM179B MYH10 TMEM41B ASNSD1 MT1L INPP5J DNAJB5 PTTG1IP
TNFRSF10D LPIN1 S100A5 ARFIP1 IFIT1 MKNK2 SQLE KDELR2 PRDX1 APOL2 PRELID1 GK RTL8C MRPL18 PCLO PEG10 RAB3A PER1 LAPTM4A MCL1 RFLNB COL14A1 MIF OPTN TNFSF9
RAB3D GALT TBC1D30 KHK SF3B5 HSBP1 MYL9 CACNB3 DMWD COPS7B GNB5 SLC6A6 SYTL3 AOC1 MCM9 ST13 RHOC SCARA3 CD82 SLC6A8 MTMR4 SNTA1 BHLHA15 PPL FDFT1

Gene list: PLX-4720
Link: https://pubchem.ncbi.nlm.nih.gov/compound/24180719
